PILRA
Homo sapiens, Harmonizome dataset LINCS L1000 CMAP CRISPR Knockout Consensus Signatures

paired immunoglobin-like type 2 receptor alpha. Cell signaling pathways rely on a dynamic interaction between activating and inhibiting processes. SHP-1-mediated dephosphorylation of protein tyrosine residues is central to the regulation of several cell signaling pathways. Two types of inhibitory receptor superfamily members are immunoreceptor tyrosine-based inhibitory motif (ITIM)-bearing receptors and their non-ITIM-bearing, activating counterparts. Control of cell signaling via SHP-1 is thought to occur through a balance between PILRalpha-mediated inhibition and PILRbeta-mediated activation. These paired immunoglobulin-like receptor genes are located in a tandem head-to-tail orientation on chromosome 7. This particular gene encodes the ITIM-bearing member of the receptor pair, which functions in the inhibitory role. Alternative splicing has been observed at this locus and three variants, each encoding a distinct isoform, are described. [provided by RefSeq, Jul 2008] (NCBI Entrez Gene Database, 29992)

Link: https://ncbi.nlm.nih.gov/gene/29992
Set type: gene perturbation
Association: gene-gene associations by differential expression of gene A following perturbation of gene B
Measurement: gene expression by L1000 assay

Increased expression (249):
RPS4Y1, KDM5D, MFAP5, EIF1AY, PROM1, REG3A, TCTA, CD163, KRT7, SLC26A2, LGALS1, IGFBP2, IL13RA2, C1QB, MTUS1, MS4A4A, C1QA, CD320, ALCAM, PLA2G2A, VSIG4, CP, TMEM158, WT1, CLCA1,
GCG, CASP10, ADAMDEC1, SPINK2, IARS2, CADM1, ITGB2, DDX3Y, GNAS, TPM4, FAM30A, TIMM22, DEFA5, SLC1A3, CD300A, TIMP1, NOVA1, PXDN, APLP2, PDLIM2, ALDH1A3, MFHAS1, BCHE, UGT2B17, PRR7,
RNPS1, KCND3, LAT2, PCSK1, TGFB1I1, UBE2S, KRT18, MMP2, ACTB, SLC26A3, COL4A2, KANK1, SRC, SOX11, REG1B, C3, POSTN, ZBTB20, SLC46A3, ADH1B, VPS72, HSD17B6, CHI3L1, RNASE1, HOMER3,
REG1A, CAVIN1, SMAD7, RARRES1, NME4, HMGB3, METRN, EML3, HOPX, SLC5A6, CNOT7, H2AX, HMGCS1, DPYSL3, NAT2, LMO2, SPTBN1, TRIM44, LTBP2, FKBP2, ST6GALNAC5, GARS1, PRDX4, CDC20, SLC35A3,
SPRED2, PDLIM3, ACSL5, NRN1, CES1, EMP3, TGFB1, IRAK1, MCOLN1, PRKCSH, APOC1, PMP22, SMURF2, MGP, CD1D, PLD3, NPM3, FXYD5, DAPK1, DUSP4, CYP1A2, MS4A6A, FABP1, CCND1, H1-0,
BST2, CD84, NKX2-1, YTHDF1, INSM1, POLDIP2, HYOU1, CYP27A1, MAN2A1, SLCO2B1, IFITM3, SUB1, CD14, INPPL1, LRP12, FN1, PPP1R14B, CEACAM5, CALR, DDX42, ALDH1A2, NR1I2, CYBA, SPON2, CPVL,
C9, SORBS3, IRS2, HCLS1, ATP10B, STK25, CDC45, SLCO1B3, TM4SF1, TRIB3, FSTL1, RBPMS, ADI1, TSPYL5, ELK3, SLC67A1, CDH2, GANAB, ADAMTS1, KDELR1, MALL, UGT2A3, TNFAIP2, TYROBP, BAD,
ETV5, NEUROD1, MAGEA3, ANKRD10, NUP133, LRPAP1, VAV1, ADGRE1, GABRE, SPRY2, NDFIP1, ZBTB38, CYP3A4, TWF2, CTSS, DBN1, PHACTR2, F12, PTGIS, FMO5, CRABP1, GLS, SPHK1, SDF4, DEFA6,
RHOC, KRAS, RABEP2, CD99, ACP2, MT1E, ZG16, IFITM2, BBX, NEAT1, ABHD2, PCK2, FHL1, ALDH3A1, PFN2, LY6E, SEL1L3, MEOX2, DPYD, EIF5A, DRAM1, HMGB1, NUCB1, ADAM10, PUF60,
INHBA, TACC1, CRIP2, TGM2, ABCA8, LDOC1, CXCL6, DUSP5, LYPD1, TIMP4, SFTPB, PON3, NNMT, IQGAP2, GRAMD4, GSDME, LRP1, PIK3R1, MSR1, BCAP31, PNMA2, TSPAN4, NFAT5, ODAM

Decreased expression (250):
XIC, S100A7, RGCC, GPM6B, TACSTD2, SERPINA1, S100A2, KCNJ15, TCN1, AQP3, COL21A1, MATN2, SLPI, BIRC3, S100P, SCNN1A, AOC1, CFD, NDRG1, ADD3, ZNF395, KRT5, KRT14, CST7, CDH1,
BLNK, SERPINB9, KRT15, PEG10, LRRC17, MAL, EGLN3, HSPA1A, KRT13, CRISP3, AZU1, CSTA, ADIRF, WFDC1, FBLN1, S100A9, COL14A1, CDK14, SYNE3, SMC1A, RHCG, MME, EGR1, ELANE, BPHL,
SPRR3, ARG2, CAMK2N1, CYP4B1, GCA, FMO1, VAMP8, FHOD3, COL15A1, GUCY2C, COG7, PRSS21, MECOM, PI3, SLC2A3, UBE2E3, SPATS2L, GJA1, DNAJB9, TMEM45A, PRTN3, MUC5AC, STC2, EGR3, ABCF1,
SLC6A8, NMRK1, FCER1A, IL1RN, PTN, SERPINB3, SLC2A1, CA2, DAXX, ENOPH1, MAF, SPRR2B, TFRC, GSTM3, ANXA1, KRT17, DEFB4A, SERPINB4, AKAP9, S100A4, HSPA6, ROBO1, DDIT3, NEBL, MPO,
GALNT3, LTB, AUTS2, SH3YL1, OFD1, DST, MS4A1, TNNT1, KRT16, CA12, LRRN3, TSC22D3, SNHG32, EZR, RELB, HILPDA, LDB2, NAGK, ABHD4, HAL, CLEC2D, ENPP2, NFKBIE, CAV2, CLIC3,
EVI2A, NVL, CSNK2B, CPA3, SORD, OPN3, DEFA4, SLC35E3, STEAP1, TCL1A, THBD, OARD1, KLF11, BCL11A, DYSF, SPRR1A, CLC, COXFA4L2, CXCL8, SERPINI1, GATM, CYTIP, USP46, WNT5A, CSRP2,
MEF2C, NUDT4, MSMB, ADCY1, TMT1A, TKTL1, G0S2, DDAH1, MS4A3, ABHD5, ARG1, EEF1E1, TJP2, HSPA12A, SERPINB8, IVNS1ABP, SDC4, DMAC2L, PITX3, RASL11B, SEC31A, FRZB, ATP6V1C1, BAMBI, CCL17,
TRH, LYST, EFEMP1, PLCB1, C21orf91, HK2, HSPB8, BCAS1, RUNX1T1, DAZAP2, RCHY1, HSD11B2, THY1, BHLHE41, DCK, IRAG2, RGS10, KRT6A, PRG2, ACP3, CYCS, FAM162A, CALML3, ZNF165, RAMP3,
NFYA, MAFB, SERPINB1, NREP, FRS2, FAT4, RNF5, OLFML2B, LOXL1, CCR7, DLK1, RCAN2, CHIC2, ZNF267, CTSV, ETS1, FOSL2, YPEL5, MAN1A1, BPGM, PWP1, NELL2, PBX3, PDCD4, OGA,
RCAN1, FOXG1, MAMLD1, IFIT1, NOLC1, SEMA3B, P3H2, ADM, SERINC5, CHN1, EMCN, CD248, NQO2, SERPINB5, SERTAD2, LTBP1, NUDT3, COL16A1, TTN, BPI, SNCAIP, SULT1C2, TUBB2A, HIVEP2, SCGB2A1
